Organism: Rattus norvegicus
Source: Enrichr library DrugMatrix
Set type: genes differentially expressed in rat or human cells and tissues after a compound
Resource: https://ntp.niehs.nih.gov/drugmatrix/

Up-regulated or higher (325):
A2m, Abcc2, Abcf2, Abhd2, Acadm, Acads, Acsl1, Actl6a, Acy1, Adora3, Adprs, Adtrp, Ahcy, Ak3, Akr1a1, Akr7a3, Alg5, Anp32a, Anp32e, Anxa5, Apoa1, Apoa2, Apoc1, Arfgef1, Armc10,
Arpin, Atad1, Atp5mc3, Bag3, Banf1, Bin1, Bkgd, Bnip3l, Bsg, Bysl, C13h1orf115, C3, C5h1orf174, C9, Cacul1, Camk2g, Canx, Ccdc51, Ccl2, Ccng1, Cdh1, Cdkn1a, Chmp5, Clta, Cltc,
Clu, Cmtr1, Cnot7, Cnppd1, Cnpy3, Cog3, Copa, Copb2, Copg1, Cops2, Cops4, Coq4, Cp, Ctf1, Cth, Ctsf, Ctsl, Cul3, Cxcl1, Cxcl16, Cyb5a, Cyp1a2, Cyp2c22, Cyp3a23-3a1, Dclre1a,
Dctn5, Ddi2, Ddx1, Dgat2, Dmac2, Dnpep, Dram2, Dstn, Dusp22, Dynll2, Echs1, Eef1b2, Efr3a, Lbp, Eif4a1, Eif4e2, Emc10, Enc1, Ephx1, Erlin1, Ermp1, Esd, Etf1, Fads1, Fahd2a,
Fat1, Fbxw11, Fetub, Fth1, Gars1, Gclc, Gdi2, Gfer, Glmp, Glod5, Glul, Gnai3, Golga7, Gpat4, Gpbp1, Gpx2, Gspt1, Gstm1, Gstp1, Gypc, Hao2, Hcfc1r1, HIAT1, Hikeshi, Hmga2,
Hmgn1, Hmox1, Hsd17b6, Hspa8, Hspb8, Iars1, Ing4, Itih4, Kcna2, Kdelr1, Kpna3, Lamp2, Larp4b, Lars1, Ldhal1, Litaf, Lrrc42, Lsm14a, Lurap1l, Lypla2, Mal2, Manba, Mapk6, Mgat3, Mgat4b,
Mif, Minpp1, Mogs, Mrpl16, Mrpl41, Mrpl9, Mrps23, Mst1, Mterf4, Mtpn, Mtus1, Myadm, Myh9, Naxd, Ndufb10, Nek9, Cbfb, Ninj1, Nipsnap3a, Nlgn2, Nme1, Nploc4, Npm1, Nr0b2, Nr1h3,
Nrep, Nupr1, Oser1, Osgin1, P4hb, Pabir1, Pacc1, Park7, Pcbp1, Pccb, Pdia4, Pecr, Pelo, Pgap6, Pgrmc1, Phb2, Pigr, Pitrm1, Pkp2, Plat, Plbd2, Plpp5, Pmvk, Pnpla2, Polr3a,
Pon1, Popdc2, Ppm1b, Ppp1cb, Ppp2cb, Prkci, Prkra, Prph, Psma1, Psmb10, Psmb7, Psmd13, Psmd5, Psme3, Psme4, Pten, Ptgr1, Ptpn11, Ptprj, Pttg1ip, Ran, Rbbp7, Rbm10, Rbp1, Reep6,
Rexo2, Rfwd3, RGD1561117, Rhoa, Rhog, Rhot1, Rnf10, Rnf130, Rpl10, Rpl10a, Rpl12, Rpl23, Rpl39, Rps11, Rps15, Rps6, Rrp7a, Rsad2, Sars1, Scamp2, Scamp4, Sdcbp, Sdhb, Sec22b, Selenbp1,
Selenof, Selenop, Serp1, Serpina3c, Serpina3n, Sertad1, Sf3b2, Sft2d2, Skap2, Skic8, Slc27a2, Slc2a1, Slc2a2, Slc2a9, Slc35f5, Slc3a2, Slc40a1, Slc48a1, Slc4a4, Smim14, Sms, Snx3, Sod2, Sorbs2, Sox4,
Srsf11, Srsf5, Stap2, Stard7, Stat3, Stk38, Stx4, Sypl1, Tacr1, Tagln, Tars1, Tbca, Tfam, Tfrc, Timm13, Tm4sf4, Tm9sf2, Tmed2, Tmem128, Tmem205, Tmem222, Tmem256, Tomm22, Tpm4, Tpp1,
Tpt1, Trappc10, Trim28, Tsen34, Tspan3, Ttn, Tubb4b, Tubb5, U2surp-ps1, Uba2, Ube2j2, Ubl3, Ugdh, Ugp2, UGT1A6, Usp5, Vdac2, Vmp1, Vps11, Wdr83os, Ybx3, Ywhag, Ywhah, Zfand6, Zfp688

Down-regulated or lower (275):
Abcf1, Acaa2, Acsl4, Acta2, Adora1, Adss2, Ajuba, Alb, Aldh3a2, Apcs, Aplf, Apoe, Arhgef7, Atf3, Atp5f1c, Atp5f1d, Atp5mc2, Atp5mf, Atp5pb, Atp5po, Atp6ap2, Atp6v1f, Azgp1, Babam1, Bex3,
Bms1, Bri3, Btf3, Btg2, C1h11orf98, C1s, C2, Ca3, Calm2, Carhsp1, Cavin3, Ccdc86, Ccnl1, Ccz1, Cd14, Cdc42, Cdc50a, Cdh17, Cdipt, Cdv3l1, Ces1c, Cfl1, Churc1, Cib1, Cisd1,
Cisd3, Clcc1, Clk2, Comt, Comtd1, Cope, Cops9, Cox5a, Cr1l, Cstb, Cxcl9, Cyp1a1, Cyp2c11, Cyp2e1, Cyp3a18, Cyp51, Dalrd3, Ddx50, Ddx6, Dhrs1, Dmac1, Dnajc15, Dot1l, Dpm2, Dus1l,
Dync1li2, Egln1, Eif2s1, Eif2s2, Eif4ebp1, Eif5, Enpp3, Ephx2, Erp29, Esam, Fabp1, Fabp7, Fam111a, Fam162a, Fcgrt, Flna, Fnbp4, Gadd45a, Gadd45gip1, Gbe1, Gc, Get4, Gnb1, Gpnmb, Grhpr,
Grk2, Gsta2, Guk1, Havcr1, Hdhd5, Hnrnpk, Hp, Hprt1, Hrg, Hspa5, Il15, Itm2c, Itpa, Jagn1, Jtb, Kdelr2, Pnp, Lage3, Lamp1, Lamtor1, Larp7, Lcn2, Ldha, Lgals3, Lgals3bp,
LOC120101643, LOC684894, Lrrfip2, Macroh2a1, Manf, Mast4, Mat2b, Mdh2, Mgmt, Mmp14, Mrfap1, Mrpl17, Mrpl18, Mrpl27, Mrpl28, Mrps5, Mtarc2, Ndufa3, Ndufa5, Ndufaf8, Ndufb11, Ndufb7, Ndufb8, Nedd8, Nme2,
Nop58, Npc2, Nsa2, Nubp1, Nup37, Ostf1, Paics, Parp2, Pawr, Pdcd6ip, Pdia3, Pdlim1, Pdrg1, Pfdn2, Pfdn5, Pgam1, Pgk1, Pgm2l1, Pitpnb, Pnrc1, Pole4, Polr1h, Polr2c, Polr2g, Ppa1,
Ppp1cc, Pqbp1, Prdx1, Prdx2, Prelid1, Prkd2, Psma6, Psmb3, Psmc1, Psmc2, Psmc4, Psmd6, Psme1, Pts, Pum3, Rack1, Rbm8a, Renbp, RGD1564906, Rheb, Rnf128, Rnf19a, Rnls, Rpl21, Rpl32,
Rpl6, Rps10, Rps17, Rps19, Rps20, Rps3a, Rps5, Rps8, Rpsa, Rraga, Rras, S100a16, S100b, Sdhd, Sec11a, Selenoh, Sh3bgr, Shfl, Slc22a1, Slc22a18, Slc25a3, Slc31a2, Snrnp27, Snrpel1, Snw1,
Snx5, Sod1, Spp2, Ssr2, Stmp1, Sub1, Dst, Sumo3, Swi5, Tceal9, Tecpr1, Tes, Tgm2, Timm23, Tmed10, Tmed9, Tmem254, Tmem43, Tmem50a, Tmod3, Tnfrsf9, Tprg1l, Trak2, Tsc22d1, Tulp3,
Txn1, Ube2b, Ube2g2, Ubqln1, Ufsp2, Ugt2b15, Uqcc2, Uqcrc2, Uqcrh, Urah, Urod, Usp18, Utp3, Vdac3, Vps25, Vps29, Vps9d1, Vtn, Wdr1, Wfdc2, Xpo1, Xylb, Yrdc, Zfp36l1, Zwint

Set: Nevirapine-250 uM in DMSO-Rat-Primary rat hepatocytes-0.67d
